# Mtf2 KD mouse GSE16364 sample 1355

Organism: Mus musculus
Source: Enrichr library Gene Perturbations from GEO
Set type: genes differentially expressed after knockdown, knockout, mutation or overexpression of the named gene
Resource: http://www.ncbi.nlm.nih.gov/geo/

Up-regulated or higher (249):
Acadm, Actl6a, Ass1, Atp5f1b, Atp5pd, Atp5pf, Atp6v1a, AU018091, BC023969, Birc5, Bnip3, Cacybp, Ccnb1ip1, Ccne1, Cct6a, Cd9, Cdc5l, Cep55, Cggbp1, Chchd10, Chchd2, Cisd3, Cox4i1, Cox5a, Cox6a1,
Cox6c, Cox7a2, Cripto, Csrp2, Cyc1, D030056L22Rik, Dars1, Dctpp1, Dhx16, Dkc1, Dnajc7, Dnmt3l, Dppa2, Dppa4, Dppa5a, Dpy30, Dynlt1a, Ect2, Eed, Eef1b2, Eef1e1, Eif1, Eif2s2, Eif3k, Eif4a1,
Eif4a2, Enah, Epop, Eras, Ero1a, Esrrb, Etfb, Ezh2, Fam25a, Fblim1, Fbxo15, Fbxo5, Fgf4, Fig4, G3bp2, Gabarapl2, Gfpt2, Gm10268, Gm10335, Gm11847, Gm12191, Gm14434, Gm19579, Gm4076, Gm8203,
Gm8615, Gpx4, Gsta4, Gstp1, Gtsf1l, H2ac23, H2ax, H2az2, Hat1, Hck, Hexb, Higd2a, Hsf2bp, Hspb1, Hspe1, Ifitm1, Ifitm2, Impdh2, Rif1, Ivns1abp, Jade1, Jam2, Jarid2, Kat6b, Kdm1a,
Kdm5b, Khdc3, Klf10, Klf2, Klf4, Kpna2, L1td1, Lap3, Lgals3, LOC630855, Lrrc34, Manba, Mat2b, Mcl1, Mcm3, Mcm5, Mkrn1, Morc1, Mreg, Mrpl39, Msh6, Mybl2, Mymx, Nanog, Ndufb11,
Ndufb4c, Ndufb5, Ndufb6, Ndufv1, Ndufv3, Nfkbia, Nphs1, Nr0b1, Nsun2, Ooep, Paics, Parp1, Pcna, Pdk1, Pfkp, Phf11d, Pou5f1, Ppp1cc, Prpf8, Psma6, Psmb4, Psph, Ptma, Qdpr, Rad21,
Rdm1, Rfc5, Rnf125, Rnf138, Rpa1, Rpl12, Rpl13, Rpl17-ps10, Rpl22, Rpl22l1, Rpl26, Rpl34, Rpl35a, Rpl36al, Rpl36a, Rpl39l, Rps11, Rps13, Rps18-ps6, Rps24, Rps25, Rps27a, Rps27rt, Rps29, Rps4l, Rps7,
Rrm2, Ruvbl2, Sall1, Samm50, Scpep1, Sdhb, Sdhc, Tdh, Senp3, Sephs2, Sf3b1, Sgk1, Spp1, Sirt1, Slc25a5, Slc29a1, Slc6a8, Snhg1, Snhg3, Snhg6, Snhg8, Snrpd2, Snx2, Snx5, Socs3,
Sod2, Sox2, Srsf7, Ssr2, Stmn1, Stmn2, Sugt1, Sun1, Suz12, Taf9-ps, Tcea1, Tcl1, Tcl1b3, Tet1, Tex19.1, Tiparp, Tipin, Tmem64, Tomm5, Top2a, Trap1a, Trappc8, Tubb2b, Twf2, Uba2,
Ubald2, Ubb-ps, Ube2a, Ubr5, Ulk1, Upp1, Uqcrc1, Uqcrfs1, Urah, Uri1, Wtap, Zcchc10, Zfp229, Zfp42, Zfp600, Zfp960, Zfp979, Zfp982, Zfp991, Zic3, Zmym1, Zscan4a, Zwilch

Down-regulated or lower (351):
Abracl, Acta1, Acta2, Actg1, Actn1, Actn4, Actr3, Adgrl2, ADSS, Ahcy, Ajuba, Akap12, Amotl2, Anp32b, Anxa1, Anxa3, Anxa5, Apela, Arf1, Arhgdia, Arid1a, Arl4c, Arpc5, Atic, Atp1b3,
Atp5mc3, Atp6v0c, Atp6v0e, B2m, Basp1, Baz1a, BC023829, BC094435, Bcam, Bcar1, Bend3, Bex1, Bex3, Bex4, Bhlhe40, Ca2, Ca4, Cald1, Calm1, Canx, Capn2, Capns1, Capzb, Card10, Carhsp1,
Carm1, Cbfb, Ccn1, Ccn2, Ccng1, Cct7, Cd24a, Cd81, Cdc20, Cdc42, Cdh1, Cdk2ap1, Cfl1, Chchd4, Cited2, Ckb, Cks1b, Cldn6, Cldn7, Clic1, Clic4, Clu, Cnbp, Cnih1, Cnn2,
Cnn3, Crip2, Csrp1, Cstb, Ctnna1, Ctsl, Cttn, Cul4b, Cul7, Dazap1, Ddb1, Ddit4, Ddx3x, Dnmt3b, Dpysl2, Dsp, Dstn, Dusp1, Dusp4, Dusp6, Eef2, Eif3b, Eif4h, Emb, Enc1,
Eno1b, F2r, F2rl1, Fabp5, Fasn, Fat1, Fdps, Fem1b, Fkbp1a, Fkbp9, Flna, Flot2, Fndc3c1, Fos, Gbp2, Gbp2b, Gdi2, Gja1, Glrx, Glud1, Gm10709, Gm12508, Gm2897, Gm3150, Gm3373,
GM3601, Gm5526, Gm5643, Gnai2, Gnai3, Gnb1, Gnb2, Gng3, Gng5, Gsto1, H19, Hdgf, Hk2, Hmga1b, Hmga2, Hmgb1, Hmgb3, Hmgcs1, Hmgn1, Hmgn2-ps1, Hmgn5, Hnrnpu, Hpf1, Hunk, Id1,
Ifitm3, Igf2bp1, Igfbp3, Ilk, Inppl1, Irf1, Itga3, Itm2c, Jund, Kbtbd2, Kcmf1, Klhl13, Krt18, Krt19, Krt8, Laptm4a, Laptm4b, Ldha, Lefty1, Lgals1, Limd2, Lin28a, Litaf, Lmnb1, Lpar6,
Lrrc59, Lsm3, Ltb, Maged1, Map1lc3a, Mapk3, Marcks, Marcksl1, Mcm2, Mcts1, Mdk, Mettl9, Msn, Mtch1, Mtf2, Mthfd2, Myadm, Myh10, Myh9, Myl12a, Myl6, Myo1c, Nap1l1, Nckap1, Nedd8,
Nefl, Niban2, Nnat, Notch3, Nt5dc2, P4hb, Pabpc4, Pawr, Pcbp1, Pcbp2, Pcbp4, Pdia3, Pdpn, Peg10, Perp, Pfn1, Phgdh, Phlda1, Phlda3, Phldb2, Pim1, Pim2, Pip4p2, Pkm, Plac8,
Plin2, Plk2, Plp2, Pls3, Polr2m, Pou3f1, Pphln1, Ppm1g, Ppp1r18, Ppp2cb, Ppp2r1a, Prdx2, Prdx6, Prom1, Cap1, Prtg, Psme1, Psme2, Ptms, Ptp4a2, Ptprf, Pxdn, Pycr2, Rab18, Rab7,
Rac1, Ranbp1, Rbbp7, Rbms1, Rbpms2, Rcn2, Reep5, Rhob, Rhox5, Rnd3, Rnf128, Rnf44, Rpl38, Rpn1, Rps23, Rras2, Rtl8a, Ruvbl1, S100a10, S100a11, S100a6, Sat1, Scd2, Sec61a1, Selenoh,
Selenow, Septin11, Serpinh1, Sfmbt2, Sfn, Sp5, Sh3bgrl, Shb, Shc1, Sinhcaf, Slc16a3, Slc25a24, Slc25a4, Slc27a2, Slc2a1, Slc2a3, Sms, Snrnp27, Snrpb, Snrpg, Snrpn, Snx17, Sparc, Spcs1, Sprr2a1,
Sptan1, Sqle, Srsf9, Ssrp1, St14, Stt3b, Suclg1, Suclg2, T, Taf10, Tagln, Tapbp, Tax1bp3, Tbrg1, Tceal8, Tceal9, Tdg, Tes, Thbs1, Tjp1, Tkt, Tmbim6, Tmem47, Tmem88, Tmsb10,
Tmsb4x, Tnfrsf12a, Tpi1, Tpm1, Tpm4, Trh, Trip6, Trp53inp1, Tspan3, Tuba1a, Tubb5, Tubb6, Ube2e1, Ube2v1, Unc5b, Usp39, Vcl, Vcp, Vim, Wdr45b, Wnk1, Ybx3, Ywhab, Ywhah, Ywhaz,
Zyx

Study: GSE16364
